# Tucatinib_MIA PaCa-2

Organism: Homo sapiens
Source: Harmonizome dataset Tahoe Therapeutics Tahoe 100M Perturbation Atlas
Set type: drug perturbation
Association: gene-drug perturbation associations by differential expression of gene following drug perturbation
Measurement: gene expression by RNA-seq

Tucatinib perturbation in MIA PaCa-2 cell line (Tahoe Therapeutics)

Increased expression (100):
GAPDH, ERRFI1, PSD3, LOC112694756, TM4SF1, EEF2, POTEF, CD44, TMSB4X, DST, SERPINA3, PGK1, MACF1, HSP90AA1, TXNIP, CAPRIN2, HSPA8, ATP2B4, PODXL, WWTR1, RPL4, LDHA, BIRC3, SOD2, PYGL,
KMT2E, FMNL2, HLA-B, SPAG9, NFKBIA, SLC38A2, ASAP1, YWHAG, SLK, DYNC1H1, ERO1A, MT1X, GNPDA1, UBR4, ARRDC3, SDC4, EREG, PARP14, PKM, SEC24A, HMGA1, PHLDA1, SERPINE1, EIF4G1, EMP1,
CAMTA1, HOOK2, FTH1, APP, RUNX1, HSP90AB1, MT1E, YWHAQ, YWHAZ, ADAM17, PCDH1, OAS3, WNK1, ITPR2, ADAM10, SPTAN1, RPL3, ENO1, MYH9, UBC, ARHGAP5, KTN1, ESYT2, BNIP3L, PTPN12,
RPL18, SLC4A7, HLA-A, KRT18, KLF6, NFAT5, MYO9B, SIK3, PLIN2, SRRM2, CFLAR, PDE10A, ATP2C1, ITPR3, SMG1, ECE1, SET, SOX9, BRD2, RPS18, SFTPA2, PLEC, P4HB, TP63, PLK2

Decreased expression (100):
- PTMA (prothymosin alpha)
- DLG1 (discs large MAGUK scaffold protein 1)
- SRGAP1 (SLIT-ROBO Rho GTPase activating protein 1)
- ANKRD11 (ankyrin repeat domain 11)
- SMURF2 (SMAD specific E3 ubiquitin protein ligase 2)
- FNDC3B (fibronectin type III domain containing 3B)
- CENPF (centromere protein F)
- HSP90B1 (heat shock protein 90 beta family member 1)
- EXOC4 (exocyst complex component 4)
- HSPA5 (heat shock protein family A (Hsp70) member 5)
- HDAC9 (histone deacetylase 9)
- ITGB1 (integrin subunit beta 1)
- TOP1 (DNA topoisomerase I)
- EFNA5 (ephrin A5)
- ACTG1 (actin gamma 1)
- RTN4 (reticulon 4)
- RPL35A (ribosomal protein L35a)
- VMP1 (vacuole membrane protein 1)
- HNRNPA2B1 (heterogeneous nuclear ribonucleoprotein A2/B1)
- RAD51B (RAD51 paralog B)
- RPLP1 (ribosomal protein lateral stalk subunit P1)
- SEMA3A (semaphorin 3A)
- MKI67 (marker of proliferation Ki-67)
- SMC4 (structural maintenance of chromosomes 4)
- LPP (LIM domain containing preferred translocation partner in lipoma)
- HNRNPH1 (heterogeneous nuclear ribonucleoprotein H1)
- ZMYND8 (zinc finger MYND-type containing 8)
- WSB1 (WD repeat and SOCS box containing 1)
- NCEH1 (neutral cholesterol ester hydrolase 1)
- PNISR (PNN interacting serine and arginine rich protein)
- HNRNPC (heterogeneous nuclear ribonucleoprotein C)
- CELF1 (CUGBP Elav-like family member 1)
- CFAP299 (cilia and flagella associated protein 299)
- RBM25 (RNA binding motif protein 25)
- SBF2 (SET binding factor 2)
- PPP1R10 (protein phosphatase 1 regulatory subunit 10)
- ANKRD28 (ankyrin repeat domain 28)
- TSC22D1 (TSC22 domain family member 1)
- GNAS (GNAS complex locus)
- CFDP1 (chromatin remodeling protein CFDP1)
- ANK2 (ankyrin 2)
- AP2B1 (adaptor related protein complex 2 subunit beta 1)
- GNB1 (G protein subunit beta 1)
- VIM (vimentin)
- OGDH (oxoglutarate dehydrogenase)
- RASSF8 (Ras association domain family member 8)
- URI1 (URI1 prefoldin like chaperone)
- SMAD3 (SMAD family member 3)
- ANKRD17 (ankyrin repeat domain 17)
- LUC7L2 (LUC7 like 2, pre-mRNA splicing factor)
- PDE4D (phosphodiesterase 4D)
- SLC16A3 (solute carrier family 16 member 3)
- UACA (uveal autoantigen with coiled-coil domains and ankyrin repeats)
- THOC2 (THO complex subunit 2)
- IGF1R (insulin like growth factor 1 receptor)
- NUCKS1 (nuclear casein kinase and cyclin dependent kinase substrate 1)
- LUC7L3 (LUC7 like 3 pre-mRNA splicing factor)
- PALM2AKAP2 (PALM2 and AKAP2 fusion)
- RPS19 (ribosomal protein S19)
- MIS18BP1 (MIS18 binding protein 1)
- SCFD1 (sec1 family domain containing 1)
- SRSF11 (serine and arginine rich splicing factor 11)
- PHLDB2 (pleckstrin homology like domain family B member 2)
- ATRX (ATRX chromatin remodeler)
- MT2A (metallothionein 2A)
- IARS1 (isoleucyl-tRNA synthetase 1)
- BPTF (bromodomain PHD finger transcription factor)
- NFE2L2 (NFE2 like bZIP transcription factor 2)
- ASPM (assembly factor for spindle microtubules)
- KCMF1 (potassium channel modulatory factor 1)
- ARL6IP1 (ARL6 interacting reticulophagy regulator 1)
- METTL15 (methyltransferase 15, mitochondrial 12S rRNA N4-cytidine)
- ECT2 (epithelial cell transforming 2)
- RRBP1 (ribosome binding protein 1)
- SPG7 (SPG7 matrix AAA peptidase subunit, paraplegin)
- SLC25A36 (solute carrier family 25 member 36)
- CENPE (centromere protein E)
- ARF4 (ARF GTPase 4)
- TTC17 (tetratricopeptide repeat domain 17)
- CCDC91 (coiled-coil domain containing 91)
- COG5 (component of oligomeric golgi complex 5)
- ACSL3 (acyl-CoA synthetase long chain family member 3)
- TOP2A (DNA topoisomerase II alpha)
- FOXK1 (forkhead box K1)
- RPS29 (ribosomal protein S29)
- GCNT2 (glucosaminyl (N-acetyl) transferase 2 (I blood group))
- SUPT3H (SPT3 homolog, SAGA and STAGA complex component)
- KMT2C (lysine methyltransferase 2C)
- OGA (O-GlcNAcase)
- DPH6 (diphthamine biosynthesis 6)
- SPRED2 (sprouty related EVH1 domain containing 2)
- KIF14 (kinesin family member 14)
- ZNF292 (zinc finger protein 292)
- ACBD6 (acyl-CoA binding domain containing 6)
- WDR33 (WD repeat domain 33)
- TAS2R14 (taste 2 receptor member 14)
- PACS1 (phosphofurin acidic cluster sorting protein 1)
- LMAN1 (lectin, mannose binding 1)
- SFPQ (splicing factor proline and glutamine rich)
- TNRC6B (trinucleotide repeat containing adaptor 6B)
